Organism: Rattus norvegicus
Source: Enrichr library DrugMatrix
Set type: genes differentially expressed in rat or human cells and tissues after a compound
Resource: https://ntp.niehs.nih.gov/drugmatrix/

Up-regulated or higher (329):
Ppp2r1b, Ldhal1, Anapc5, Pik3cd, Bcap31, Ergic1, Plbd2, Stat1, Lrp1, Mkrn1, Eef1b2, Acta2, Ubl3, Guk1, Nek7, Pfdn5, Unc93b1, Fbln5, Ggh, Copz1, Cnot2, Lbr, Tmcc2, Rpl10a, Eef1e1,
Nudt4, Acly, Mrpl9, Uqcrc2, Wipf1, Grn, Coa5, Rere, Hnrnpf, Tln1, Dstn, Cdv3l1, Rpl10, Ctsz, C1qc, Hprt1, Jak3, Ankmy2, C1qb, Rpl12, Gsr, Selenof, Marcks, Prex1, Sash3,
Snx5, Dusp3, Rpsa, Cxcl12, Pon2, Fech, Bpgm, C1qa, Laptm5, Rsad2, Tatdn2, Wdr1, Septin1, Loxl1, Selenow, Abtb1, Pacc1, Capg, Hemgn, Peli1, Taldo1, Rps20, Azi2, Prdx4, Nnt,
Txn1, Cela1, Calm2, Tpt1, Eif5, Ppa1, Akr1b1, Canx, Shisa5, RT1-DMb, Btf3, Ei24, Derl1, Park7, Cd53, Il16, Stk38, Irf2bpl, Atm, Akt2, Vmp1, Etnk1, Spcs3, Emb, Cnpy3,
Hnrnpa1, Tmed2, Retsat, Ccni, Fbxl5, Gngt2, Tspan3, Rassf5, Pfdn2, Ermp1, Jchain, Maf1, Yrdc, Lamp2, Ltap1, Sesn1, Fcgrt, Gdi2, Gpnmb, Crlf3, Cd63, Fkbp11, Cd44, Fam174a, Psmd11,
B3GNT1, Vsir, Lrba, Ppp1cc, Pnp, Ppfibp1, Fabp4, Tmem50a, Cpa1, Clu, Rack1, Ypel3, Ptpro, Atp1b3, Asah1, Rhoa, Zfand6, Arhgap45, Cbfb, Hnrnpk, Pip4k2a, Myadm, Hp, Acp2, Arf5,
Herpud1, Rnf10, Rnf130, Gabarap, Cpb1, Sycn, Tcp1, C1h19orf12, Amfr, Prpf6, Lyz2, Coro1b, Acaa2, Mfge8, Pgam1, Tagln2, Klf6, Acsl4, Fcna, RGD1565157, Alas2, Cib1, Zfp36, Vcam1, Eef1g,
Hspe1, Tsen34, Apoe, Usp3, Uba2, Apoc1, Tprg1l, Wsb2, Itm2c, Cept1, Ttyh3, Snx3, Gc, Ankrd13c, Ndfip1, C17h6orf62-ps1, Fbh1, Ctse, RT1-Da, Lck, Cuta, Rps17, H2ax, Psmb10, Cp,
Ap2m1, Tmem43, Ranbp9, Memo1, Cdh1, Pdia4, Pcbp1, Dennd5a, Smap2, Ybx3, Notch2, Eva1b, Use1, Manf, Phb2, ELA2, Cd36, Gapvd1, Hnrnpm, Phospho1, Rpl32, Inpp5b, Bri3, Vamp2, Txnip,
Nfib, Hadhb, Irf1, Tmed7, Pla2g1b, Kcnj8, Prr13, Selenoh, Ip6k1, Cnn2, Gp2, Cmpk1, Selenop, Ctsc, Ssr2, Bnip3l, Dnaja2, Psmd2, Bzw1, Rps10, Cnot8, Fcgr3a, Vdac3, Lrg1, Ndufb5,
Alox15, Zg16, Zfp638, Itgb1, Brk1, Alb, Ece1, Prcp, Slco2b1, Nap1l4, Cnp, Ube2b, Nr1h3, Ninj1, Snw1, Gpsm3, Rbm3, Ube2z, Fundc1, Hspa5, Cox18, Ldha, G3bp2, Tcf7, Cyb5r4,
Laptm4b, C1s, Slc40a1, Fam117a, Eef2, Rbm39, Tuba1b, Cisd1, Pttg1ip, Prelid1, Cav1, Sert1, Tmem223, Cul3, Psme1, Tgoln2, Egln1, Ctsf, Mgp, Ivns1abp, Bcas2, Mier1, Clec4a3, Tyrobp, Xpo7,
Cln6, Csrp1, Ptcd3, Creld2, P4hb, Ets1, Cdc50a, Creg1, Plcg1, Hmox1, Amy2-ps2, Clps, Mgmt, Zfp36l1, RGD1563521, Atp5mc2, Btbd1, Kmt2c, Cdc25b, Ltbp4, Glul, Dnpep, Arf4, Dnase1l3, Akr1a1,
Ostf1, Thada, Ifit1, Calm3

Down-regulated or lower (271):
Abcb10, Abhd8, Abtb2, Adgre5, Adora3, Adra1b, Aif1, Akap17a, Akap4, Alad, Anapc2, Ankrd13a, Anxa1, Arap1, Arhgef18, Arid1b, Asic3, Asxl1, Atp2b1, Atp5f1d, Atp5mc1, Atp5mf, Baat, Bach1, Banf1,
Baz1b, Blk, Bola3, Bst1, Bud23, Ca2, Capn15, Capn9, Cavin1, Cblb, Ccng1, Ccnt2, Ccr5, Cd37, Cd74, Cdc42, Cdk1, Cenatac, Cert1, Chd3, Chd4, Chst10, Clcn1, Clic5, Clk4,
Clta, Cndp1, Cnot10, Cnot9, Cops9, Cotl1, Ctsh, Cycs, Cyp1a1, Cyp1b1, Dapk1, Dazap1, Ddx24, Ddx27, Ddx6, Dek, Desi2, Dhrs11, Dnajc9, Dot1l, Dusp2, Dut, Eif3a, Eif3h, Eif4a1,
Eif4e2, Eif5b-ps1, Erp29, Ewsr1, Faap24, Farsb, Fbl, Fcf1, Fcmr, Flna, Fnbp4, Foxa3, Foxn3, Fth1, Gar1, Gatad2b, Ghdc, Gldc, Glod5, Gmfg, Gpha2, Gpr21, Gsta2, Gstt3, Gypc,
H2az2, Hand1, Hectd1, Helz2, HIST1H4B, Hmga2, Hmgb2, Hmgn1, Hmgn3, Hrg, Hrk, Hypk, Ibsp, Inhbe, Ints13, Ints14, Ipo7, Jun, Katnbl1, Kcna2, Kel, Khk, Kmt2b, Lage3, Lamp1,
Larp4b, Leng9, Lgals3bp, LOC366772, LOC685020, LOC685548, Lsm5, Lsp1, Lyar, Macroh2a1, Mag, Map2k5, Map3k12, Map4k2, Mau2, Med1, Mepce, Mgat3, Micos10, Minpp1, Mki67, Mmp14, Mmp2, Mrpl18, Mrpl43,
Mrps5, Msl2, Mtrf1l, Mycbp2, Myh11, Myh9, Myo9b, Ndufa5, Nipsnap1, Nlgn2, Npm1, Nptxr, Npy, Nxt1, P2rx2, Pabir1, Papss1, Pcmtd2, Pcna, Pcsk7, Pcyt1a, Pgap6, Pilrb2l2, Pip5k1c, Pkd2,
Pkib, Plac8, Pld2, Pola2, Polr2i, Popdc2, Ppm1f, Ppp4r3a, Prpf38b, Prph, Prpsap2, Psma2, Psma4, Psmb3, Psme2, Ptgds, Ptpn7, Ptprj, Pts, Qki, Rab24, Rab8b, Rai14, Ran, Rbbp7,
Rbis, RBMXRT, Rmnd5a, Rnasel, Rpia, Rpl23, Rpl29, Rpl6, Rps11, Rps15, Rps19, Rps5, Rps6, Rps7-ps20, Rraga, Rrp7a, S100b, Sars1, Scn4a, Sdhb, Serpini2, Sft2d1, Sh2b1, Shmt2, Slc7a12,
Slk, Slpi, Slu7, Smim7, Sms, Spc24, Spon2, Srd5a3, Srp68, Srrm1, Srrm2, Ssr3, Sstr2, Stmn1, Stx1b, Swi5, Syk, Tacr1, Tagln, Tardbp, Tcof1, Tfrc, Tln2, Tmem134, Tmem14c,
Tnf, Tnfsf12, Tns1, Top1, Tor1aip1, Tpm2, Tpsb2, Triobp, Tsc22d4, Tubb4b, Urod, Usp2, Vamp4, Vipr1, Vps51, Wbp1l, Ywhah, Zcchc7, Zeb1, Zfp414, Zmynd8

Gene set: Diethylstilbestrol-2.8 mg/kg in Corn Oil-Rat-Spleen-1d
